3hr quinidine
Rattus norvegicus, Enrichr library TG GATES 2020

Set type: genes differentially expressed in rat or human cells and tissues after a compound
Resource: https://toxico.nibiohn.go.jp/english/

Genes (108):
- Acer2 (alkaline ceramidase 2)
- Adora2b (adenosine A2B receptor)
- Akr7a3 (aldo-keto reductase family 7 member A3)
- Alas1 (5'-aminolevulinate synthase 1)
- Ammecr1l (AMMECR1 like)
- Apol9a (apolipoprotein L9a)
- Por (cytochrome p450 oxidoreductase)
- Arhgap6 (Rho GTPase activating protein 6)
- Baiap2l1 (BAR/IMD domain containing adaptor protein 2 like 1)
- C2h4orf46 (similar to human chromosome 4 open reading frame 46)
- Cav2 (caveolin 2)
- Cfd (complement factor D)
- Clec4a2 (C-type lectin domain family 4, member A2)
- Coq10b (coenzyme Q10B)
- Cpa3 (carboxypeptidase A3)
- Cpb1 (carboxypeptidase B1)
- Cpt1a (carnitine palmitoyltransferase 1A)
- Crem (cAMP responsive element modulator)
- Cyp26a1 (cytochrome P450, family 26, subfamily a, polypeptide 1)
- Dcn (decorin)
- Ddit4 (DNA-damage-inducible transcript 4)
- Dipk2a (divergent protein kinase domain 2A)
- Dram1 (DNA-damage regulated autophagy modulator 1)
- Dtx4 (deltex E3 ubiquitin ligase 4)
- Ech1 (enoyl-CoA hydratase 1)
- Edem1 (ER degradation enhancing alpha-mannosidase like protein 1)
- Eepd1 (endonuclease/exonuclease/phosphatase family domain containing 1)
- Egr1 (early growth response 1)
- Ehbp1 (EH domain binding protein 1)
- Epha2 (Eph receptor A2)
- Ephx1 (epoxide hydrolase 1)
- Fabp4 (fatty acid binding protein 4)
- Fgf21 (fibroblast growth factor 21)
- Fkbp5 (FKBP prolyl isomerase 5)
- Fmo5 (flavin containing dimethylaniline monoxygenase 5)
- Foxo1 (forkhead box O1)
- Got1 (glutamic-oxaloacetic transaminase 1)
- Gpr146 (G protein-coupled receptor 146)
- Gpr68 (G protein-coupled receptor 68)
- Grem2 (gremlin 2, DAN family BMP antagonist)
- Homer1 (homer scaffold protein 1)
- Hsd17b2 (hydroxysteroid (17-beta) dehydrogenase 2)
- Ier2 (immediate early response 2)
- Ikbip (IKBKB interacting protein)
- Il6r (interleukin 6 receptor)
- Inhba (inhibin subunit beta A)
- Inpp5f (inositol polyphosphate-5-phosphatase F)
- Itga6 (integrin subunit alpha 6)
- Junb (JunB proto-oncogene, AP-1 transcription factor subunit)
- Klf13 (KLF transcription factor 13)
- Klf2 (KLF transcription factor 2)
- Lamc1 (laminin subunit gamma 1)
- Lin7a (lin-7 cell polarity scaffold A)
- LOC102546432
- LOC102546992 (uncharacterized LOC102546992)
- LOC102550606
- LOC102553824 (uncharacterized LOC102553824)
- Lpin1 (lipin 1)
- Lyst (lysosomal trafficking regulator)
- Mbnl2 (muscleblind-like splicing regulator 2)
- Mef2c (myocyte enhancer factor 2C)
- Meis1 (Meis homeobox 1)
- Mpzl2 (myelin protein zero-like 2)
- Mt2 (metallothionein 2)
- Mtmr7 (myotubularin related protein 7)
- Nfe2 (nuclear factor, erythroid 2)
- Nfkbia (NFKB inhibitor alpha)
- Oaf (out at first homolog)
- Pdk4 (pyruvate dehydrogenase kinase 4)
- Pdp2 (pyruvate dehydrogenase phosphatase catalytic subunit 2)
- Pitpnc1 (phosphatidylinositol transfer protein, cytoplasmic 1)
- Pla2g4a (phospholipase A2 group 4A)
- Plcxd2 (phosphatidylinositol-specific phospholipase C, X domain containing 2)
- Pld1 (phospholipase D1)
- Ppara (peroxisome proliferator activated receptor alpha)
- Ppargc1b (PPARG coactivator 1 beta)
- Prps2 (phosphoribosyl pyrophosphate synthetase 2)
- Pxylp1 (2-phosphoxylose phosphatase 1)
- Qrich1 (glutamine-rich 1)
- Rab30 (RAB30, member RAS oncogene family)
- Rasgef1b (RasGEF domain family, member 1B)
- Rprm (reprimo, TP53 dependent G2 arrest mediator homolog)
- Sdc4 (syndecan 4)
- Sds (serine dehydratase)
- Sgk1 (serum/glucocorticoid regulated kinase 1)
- Sik1 (salt-inducible kinase 1)
- Simc1 (SUMO-interacting motifs containing 1)
- Slc10a2 (solute carrier family 10 member 2)
- Slc16a10 (solute carrier family 16 member 10)
- Slc25a15 (solute carrier family 25 member 15)
- Slc25a25 (solute carrier family 25 member 25)
- Slc25a32 (solute carrier family 25 member 32)
- Slc38a3 (solute carrier family 38, member 3)
- Tfrc (transferrin receptor)
- Tgfb3 (transforming growth factor, beta 3)
- Thoc5 (THO complex subunit 5)
- Tifa (TRAF-interacting protein with forkhead-associated domain)
- Tmed3 (transmembrane p24 trafficking protein 3)
- Tnfrsf11b (TNF receptor superfamily member 11B)
- Trib1 (tribbles pseudokinase 1)
- Trim36 (tripartite motif-containing 36)
- Uba5 (ubiquitin-like modifier activating enzyme 5)
- Usp2 (ubiquitin specific peptidase 2)
- Xiap (X-linked inhibitor of apoptosis)
- Zeb2 (zinc finger E-box binding homeobox 2)
- Zfp385b (zinc finger protein 385B)
- ZFP750
- Zkscan1 (zinc finger with KRAB and SCAN domains 1)
